Gene list: A549 ITSA-1 10UM 72H
Species: Homo sapiens
Database: Enrichr library Sciplex Drug Perturbation Signatures 2025
Set type: genes differentially expressed after treatment with a drug or compound
Resource: https://jaspar.elixir.no/

Up-regulated or higher (500):
BCL2L1, SLC25A12, CALU, ARID4A, S100A4, PLOD2, PPM1H, EPS8, NOSTRIN, SMCHD1, SLC7A11, WDFY2, OPHN1, WDR35, METAP2, SOS1, CLMN, RAPH1, CAPN8, MED14, UBE2H, ZMYM5, ARHGAP21, MDM2, TBC1D8,
NR4A1, HNRNPR, YES1, PTPRK, ATAD1, ATOSA, SPECC1, PMEPA1, RORA, LRRC28, GPX2, ITM2C, ARIH1, CYP24A1, USP53, ANKRD11, AKT3, LSG1, LOXL2, ATXN1, ABHD2, P4HB, SYNJ2, ATL3, SFXN5,
ENOSF1, RTN3, DENND1A, TCF12, GPC6, CEACAM5, BMPR1B, POC1B, FOXN3, PRXL2A, KIAA1549, ERC1, NR5A2, PAPPA, GPCPD1, PTPRS, PNKD, PERP, ERRFI1, DAPK1, TNPO3, ATP13A3, NUAK1, PAQR5, NCEH1,
METTL16, IDH1, NRIP1, PSME4, TYW5, DMXL2, CEP350, DNM3, RSBN1L, IL6ST, INO80D, LRRK2, CNNM2, SPNS1, GOLM1, ANKRD17, BAIAP2L1, EPHX1, KCNT2, CLOCK, EIF2S3, PLCB1, PNPLA8, MARCHF7, PTBP3,
MAP3K2, CNNM4, AKR1B1, IWS1, MTHFD1L, CP, UBR5, TPD52L1, SEC23IP, AKR1C1, KTN1, ATG9A, AARS1, ATP1B1, MKLN1, ZFP36L1, NUP153, ANK3, CAMKMT, FHIT, TCP11L2, SCMH1, PITPNC1, PIK3C2A, ITPRIPL2,
YARS1, PCDHB16, ABCC4, ACOT9, ERCC1, ANO6, DOCK4, EHBP1, AFTPH, EAPP, DTD1, SNX25, YWHAZ, RB1CC1, HIP1, STYXL1, LRMDA, KIAA0232, NTN4, TNS3, VASP, CLIP2, DNAJC7, PPP6R2, MMAB,
FOXK1, MTDH, ARHGAP5, CADM2, SIK3, USP33, ERMP1, USP25, EVI5, EGLN1, SOAT1, SNTB1, PDSS2, SANBR, GRAMD1B, CBR4, EFNA5, YIPF4, YAP1, HOMER1, SERPINA2, CLIP1, PDZD8, THSD7A, ALCAM,
ARHGAP18, TFPI, SLC4A7, NDUFS1, PHLPP2, EPB41L1, TMEM41B, SCD, SH3KBP1, IL1R1, PTAR1, VMP1, TMCC1, ITPKC, UBASH3B, P3H2, MPPE1, UBA2, PGRMC2, ERN1, AGO3, ITGB5, CAMK2N1, KLHL24, PRKN,
MORF4L2, KDM7A, OS9, JUP, SMIM14, ANK2, TMEM65, MACF1, TGOLN2, LRBA, PDLIM1, GNE, PPFIA1, FBXL2, GDF15, TANC1, FGD6, NR1D2, NEK9, CHPT1, PACS1, H2AC6, SLC35F5, MYO1D, LIMA1,
ZZEF1, NFIB, XIAP, UBE2E1, AHI1, SMOC1, LITAF, ATP1A4, ASH1L, PPARG, CST1, TNFRSF10D, PSAT1, RPH3AL, RHOA, ABL1, NUMB, PLA2G4A, NUCB1, DUSP16, TBL1X, GLDC, COMT, WWOX, PHC3,
MORF4L1, CLU, RAD54L2, GCNT2, PPP6C, FHL2, FRMD3, NAA25, NCOA7, USP9X, EXOC6B, HOMER2, RNF145, SLC35D2, ZC3H14, APP, ARL15, SLC2A3, FAM107B, NR3C1, DYNC1LI2, ASAH1, STAT3, TRIP12, BRD4,
ERBIN, NBR1, FOXP1, EIF1, MACROD2, TANC2, LRPPRC, SMG1, MAN2A1, CDR2, SHTN1, SUPT6H, MTHFD2, ZBTB4, PARD6B, SETBP1, NT5C2, SYTL2, TGIF1, NCOR1, TRIO, AHCYL2, FYCO1, CAPN2, USP15,
LDLRAD4, RAD51B, SPPL2A, APPBP2, LPP, MAML3, COL4A4, DHX32, FLOT1, PLEKHH2, TRIM56, SAMD12, TMEM135, AVL9, YBX3, ITGA10, DTNB, TACC1, TTC19, SYT1, EFTUD2, BAZ2B, SEMA3C, DNAAF9, IRAK2,
REEP3, NRAS, CERT1, NAPEPLD, CLIP4, ZNF277, CNTN1, BIRC6, RBM39, NCKAP1, ABCC3, VEZT, PTK2, CHST11, COL4A3, PCED1B, TOM1L2, HECTD1, DNAH14, ASPH, KDM5B, ZBTB1, MED13, ACER3, TBL1XR1,
SLC38A2, SERPINE2, UBXN4, OSMR, SAMTOR, HIF1A, HELQ, RHOF, ZBTB20, DOP1A, KLF6, AMIGO2, BICD1, TRAM1, FCGBP, CNTNAP3B, NRG1, TPM4, PITPNA, ITGAV, SLC22A23, CAMK2D, SLC5A3, CXXC1, ATIC,
TLK2, ARHGAP12, SHLD1, TBC1D4, CPEB2, SERPINE1, ELL2, TAF15, PICALM, ZSWIM5, GOLGB1, ARHGAP29, PLD3, CUX1, FAM168B, PTGR1, DIAPH2, SREBF2, PPP1R9A, H3-3B, CHGB, GATAD1, STK24, TANK, DEPTOR,
WDR26, LARS1, AUTS2, BRAF, LTBP1, ZNF638, DENND4C, N4BP2L2, SPICE1, TCF25, RALGAPA1, DEGS1, CSNK2A2, RARRES1, CNKSR3, CHD3, EIF4G3, SLK, VPS13C, PATJ, NQO1, ITGB1, MBNL2, SLTM, SLA2,
TACC2, PLCD3, TAOK1, EGFR, UGDH, ZNF407, TNPO1, SAV1, CPLANE1, HEATR5A, PRG2, GLS2, LURAP1L, COMMD10, LRRFIP1, PCSK5, EXOC4, TRIB3, ARFGEF2, LRP10, PLCXD3, NEDD4, BABAM2, REPS1, ATP6V1E1,
SFTPA2, RNF111, HUWE1, RERG, MUC13, KANK1, ZKSCAN1, TMEM156, MYADM, AMBRA1, TMEM164, MLF1, RNF115, TUBA1C, SNRNP200, SEL1L3, GCLM, WASHC4, PTGS2, DST, ADCY9, DENND1B, KLHDC4, CEACAM6, SLC35B4,
PLPP1, DHRS3, CCPG1, MEGF9, TNFSF15, NCOA6, TMBIM6, GMDS, CUL3, ARHGAP26, CTSL, BCAS3, GNAS, MBTD1, LGSN, DNAJC16, RIN2, ZNF644, ZCCHC7, LHFPL2, BPTF, CNNM1, LATS1, CCDC92, SQSTM1

Down-regulated or lower (499):
AAK1, ABL2, ABR, ABTB3, ACACA, ACBD3, ACLY, ACSL3, ACTG1, ACTN4, ADAM17, ADCY8, ADGRG6, AGFG1, AGR2, AHCYL1, AKAP12, AKAP13, AKR1A1, AKR1C2, AKR1C3, ALDH1A1, ALDH3A1, ANP32B, ANXA2,
ANXA4, AP2B1, ARFGEF1, ARHGAP11B, ARHGAP24, ARHGAP35, ARHGDIA, ARHGEF28, ASPM, ASTN2, ATAD2, ATAD5, ATG7, ATP2A2, ATP5F1B, ATP5MF, ATP8B1, B4GALT4, BAZ1A, BAZ1B, BCL7C, BCR, BICC1, BMP2K, BRCA1,
BRD1, BRI3BP, BRIP1, BSG, BTBD9, C5, CA12, CALR, CAMK1D, CAPNS1, CAPRIN1, CAVIN1, CBFB, CBX5, CCDC137, CCDC57, CCDC88A, CCNI, CCT2, CCT4, CD109, CD151, CD2AP, CD44, CDC27,
CDC42BPB, CDCA5, CDK6, CEBPZ, CENPF, CENPP, CEP128, CEP89, CIP2A, CKAP5, CLASP2, CLSTN1, CMIP, COL4A6, COX5B, COX8A, CPT1A, CRIM1, CRLS1, CSE1L, CSGALNACT1, CTDSP1, CTNNA1, CYBA, DARS1,
DBF4B, DCAF6, DCAF7, DCBLD2, DCUN1D1, DDX5, DDX56, DENND11, DENND4A, DENR, DERA, DGKG, DHDDS, DHX37, DIAPH3, DNA2, DNAJC1, DNAJC5, DNAJC9, DOCK10, DOCK5, DSG2, DTL, DTYMK, DYNC1H1,
DYNC2I1, EBF1, EDN1, EEF2, EIF4B, EIF5AL1, ELF2, ELMO1, ENO1, EP300, ERBB3, ERGIC1, FANCA, FANCI, FARP2, FARS2, FLNA, FNDC3B, FRK, FTH1, FTL, FXYD5, GABRB3, GALNT1, GAPDH,
GFPT1, GIGYF2, GLG1, GNAQ, GNB1, GNPDA1, GOLGA4, GPATCH8, GPRC5A, GRAMD1A, GSE1, GSR, H4C3, HADHA, HCFC1, HDHD3, HDLBP, HERC1, HIBCH, HIPK2, HIPK3, HM13, HMGA1, HNRNPA3, HNRNPC,
HNRNPU, HSP90AA1, HSP90AB1, HSP90B1, IGF1R, IGF2BP3, IGFBP3, IMMP2L, INVS, IPO7, IQCK, IQGAP3, ITGA3, KAT6B, KCNJ14, KCTD1, KDM2A, KHDRBS1, KIF11, KIF13B, KIF14, KIF15, KIF18B, KIF5B, KMT2C,
KNL1, KNTC1, KPNA3, KPNB1, KRT18, KRT7, KRT8, KRT81, KYNU, LAMB1, LBR, LGR4, LMF2, LMTK2, LOC112694756, LONP2, LRIF1, LRP8, LSAMP, MAD1L1, MAP3K14, MAP3K20, MAPK1, MAPKAPK2, MARK2,
MBNL3, MCU, MECP2, MED13L, MEIS2, MELK, MELTF, METTL15, METTL8, MIS18BP1, MISP, MKI67, MLLT10, MORC4, MPG, MPHOSPH9, MPRIP, MRPS11, MSH6, MUC5AC, MUSK, MYEOV, MYH10, MYLK, MYO10,
MYO1E, NAP1L1, NCAPG2, NCOA1, NCOA3, NCOR2, NDC1, NEB, NETO2, NF1, NFE2L1, NME1, NOL3, NOP56, NOTCH3, NPM1, NR6A1, NRCAM, NSD2, NSRP1, NTRK3, NUCKS1, NUFIP2, NUP107, NUP155,
NUP93, NVL, OGA, OLA1, OSBPL1A, PARD3, PARN, PARP14, PARPBP, PBX1, PDE10A, PDE1C, PDE3A, PDE4B, PDE4D, PDE7A, PDE8A, PDIA4, PDIA6, PDSS1, PDXDC1, PFN1, PHLDB2, PHLPP1, PHTF2,
PIGL, PKM, PKN2, PKP4, PLCH1, PLD5, PLEC, PLEKHA6, PM20D1, PMS1, POLE, POLK, POLR2A, POLR2L, POM121, POTEF, PPIB, PPP2R5E, PPP3CA, PRC1, PRKCA, PRKD2, PRKDC, PROCR, PSMD1,
PSMD5, PSMD8, PTMS, PTPRA, PTPRM, PUM1, PUM2, PUS7, QSER1, R3HDM1, RAB10, RAB1A, RAD21, RAI14, RANBP17, RAP1GDS1, RB1, RBFOX2, RBFOX3, RBL1, RBM20, RBM26, RBM47, RBM5, RBMS2,
RBPMS, RC3H1, RCOR1, RERE, RFX2, RHOBTB1, RHPN2, RIC8B, RIPK1, RNPS1, RPL12, RPL14, RPL18, RPL19, RPL23A, RPL28, RPL29, RPL37, RPL4, RPLP0, RPLP1, RPLP2, RPN1, RPS12, RPS14,
RPS15, RPS16, RPS17, RPS2, RPS27L, RPS3, RPS4X, RPS5, RPS7, RPSA, RPTOR, RRBP1, RRM1, RSPO3, RUVBL1, S100A10, S100A6, SBNO1, SCLT1, SEC11A, SEMA4B, SEPTIN9, SET, SGO2, SH3RF1,
SHANK2, SIL1, SIMC1, SIPA1L3, SLC12A2, SLC22A3, SLC31A1, SLC3A2, SLC67A1, SLC71A2, SLC7A5, SLC7A6, SMAD2, SMC1A, SMC4, SMG6, SMIM44, SNAP25, SNRPB, SNX14, SNX5, SPIDR, SPTBN1, SSH2, ST6GAL2,
ST7L, STAU1, STIL, STIP1, STK32B, SUMO1, SYMPK, TAF3, TBC1D22A, TET3, TFAP2A, TFG, TFRC, TGFBI, TGM2, THADA, THSD4, TKT, TLE1, TM4SF1, TM4SF4, TMPO, TNFAIP8, TOP1, TOP2A,
TOP2B, TP53BP1, TPD52, TPI1, TPX2, TRAPPC9, TRIM28, TRIP4, TSC22D1, TSKU, TTC7A, TUBA1B, TUBB, TXNRD1, TYW1, UBA52, UBC, UBE2R2, UBL4A, UPF3B, USP3, USP32, UTP18, UVRAG, VCAN,
VCP, VDAC2, VGLL4, VIM, VPS72, WDFY1, WDHD1, WDR62, WDR82, WWC1, XRCC5, YWHAE, YWHAQ, ZFAND6, ZMYND8, ZNF146, ZNF292, ZNF331, ZNF367, ZNF609, ZNF654, ZNF75A, ZRANB3, ZSWIM6
